Gene list: BC-48-WT15_0.01uM
Species: Homo sapiens
Database: Harmonizome dataset NIBR DRUG-seq U2OS MoA Box Gene Expression Profiles
Description: Dose=0.01uM, Thymidine Phosphorylase Inhibitors targeting TYMP (Novartis, 5287953)
Link: https://pubchem.ncbi.nlm.nih.gov/compound/5287953
Set type: drug perturbation
Association: gene-drug perturbation associations by differential expression of gene following drug perturbation
Measurement: gene expression by RNA-seq

Increased expression (4):
TMSB10, MT1E, FTL, SELENOW

Decreased expression (17):
- TMSB4X (thymosin beta 4 X-linked)
- NPC2 (NPC intracellular cholesterol transporter 2)
- C12orf57 (chromosome 12 open reading frame 57)
- RPS3 (ribosomal protein S3)
- RPS28 (ribosomal protein S28)
- KRT10 (keratin 10)
- MAGED1 (MAGE family member D1)
- LAMTOR4 (late endosomal/lysosomal adaptor, MAPK and MTOR activator 4)
- GSN (gelsolin)
- KRT17 (keratin 17)
- RPL18 (ribosomal protein L18)
- RPS4X (ribosomal protein S4 X-linked)
- WNT11 (Wnt family member 11)
- RRM2 (ribonucleotide reductase regulatory subunit M2)
- DHRS2 (dehydrogenase/reductase 2)
- KRT75 (keratin 75)
- RPL34 (ribosomal protein L34)
